# CRCGN014_HEPG2_3H:G12

Organism: Homo sapiens
Source: Harmonizome dataset Carcinogenome Chemical Perturbation Carcinogenicity Signatures
Set type: small molecule perturbation
Association: gene-small molecule perturbation associations by differential expression of gene following small molecule perturbation
Measurement: gene expression by L1000 assay

malathion 21.19 um perturbation at 3 h in HEPG2 (Carcinogenome)

Increased expression (66):
ABCC5, CCNF, PRKCD, CIAO3, RPP38, CARMIL1, CBR3, UBQLN2, STIMATE, CASP2, EPN2, PPP1R13B, DUSP11, CHEK2, GPER1, EPHA3, POU4F1, SPRR3, AXIN1, LTBP1, TIAM1, DDX10, SIRT3, TBXA2R, SFTPB,
NUP133, LPAR2, MAT2B, IQGAP1, HBA1, GID8, TIMM17B, KRT13, UPK1B, TNIP1, SERPINB3, ALDH3A1, FUT3, TMPRSS11D, FOXC1, TXNRD1, MMP24-AS1-EDEM2, SSR3, ALDH3B1, ADH7, STX10, GNAI1, EYA2, RCBTB1, LOC112694756,
MUC4, EHD3, MUC5AC, ROBO1, ALDH3A2, BCAS1, SDF2, TSC22D4, GPATCH8, PGPEP1, VPS9D1, SUOX, CRNN, DNASE1L1, ITPKC, SMAGP

Decreased expression (55):
- LSM5 (LSM5 homolog, U6 small nuclear RNA and mRNA degradation associated)
- ZNF586 (zinc finger protein 586)
- CCNB2 (cyclin B2)
- CCDC86 (coiled-coil domain containing 86)
- LDHD (lactate dehydrogenase D)
- DNM1L (dynamin 1L)
- HSD17B11 (hydroxysteroid 17-beta dehydrogenase 11)
- IARS2 (isoleucyl-tRNA synthetase 2, mitochondrial)
- FGFR4 (fibroblast growth factor receptor 4)
- TRIB3 (tribbles pseudokinase 3)
- ZMIZ1 (zinc finger MIZ-type containing 1)
- RFC2 (replication factor C subunit 2)
- ZP2 (zona pellucida glycoprotein 2)
- ZW10 (zw10 kinetochore protein)
- TLX3 (T cell leukemia homeobox 3)
- DNMT1 (DNA methyltransferase 1)
- AZGP1 (alpha-2-glycoprotein 1, zinc-binding)
- KBTBD2 (kelch repeat and BTB domain containing 2)
- SEC61G (SEC61 translocon subunit gamma)
- GCNT2 (glucosaminyl (N-acetyl) transferase 2 (I blood group))
- AK6 (adenylate kinase 6)
- AVL9 (AVL9 cell migration associated)
- CCT6A (chaperonin containing TCP1 subunit 6A)
- LOC107986346 (mitochondrial import receptor subunit TOM7 homolog)
- CSF2 (colony stimulating factor 2)
- CCR6 (C-C motif chemokine receptor 6)
- RUNX3 (RUNX family transcription factor 3)
- PNLIPRP2 (pancreatic lipase related protein 2 (gene/pseudogene))
- RBM6 (RNA binding motif protein 6)
- CAMK1 (calcium/calmodulin dependent protein kinase I)
- WDR7 (WD repeat domain 7)
- SCGB2A2 (secretoglobin family 2A member 2)
- PAGE1 (PAGE family member 1)
- NUSAP1 (nucleolar and spindle associated protein 1)
- GCG (glucagon)
- SCRT1 (scratch family transcriptional repressor 1)
- SNTG2 (syntrophin gamma 2)
- ENPEP (glutamyl aminopeptidase)
- GGCT (gamma-glutamylcyclotransferase)
- TTC23 (tetratricopeptide repeat domain 23)
- CPA1 (carboxypeptidase A1)
- TRIM44 (TRIM family member 44)
- SLC7A5 (solute carrier family 7 member 5)
- CCL15 (C-C motif chemokine ligand 15)
- PI4KA (phosphatidylinositol 4-kinase alpha)
- IL37 (interleukin 37)
- KRT2 (keratin 2)
- GUSB (glucuronidase beta)
- SLC43A3 (solute carrier family 43 member 3)
- ST8SIA2 (ST8 alpha-N-acetyl-neuraminide alpha-2,8-sialyltransferase 2)
- PCF11 (PCF11 cleavage and polyadenylation factor subunit)
- SNX10 (sorting nexin 10)
- MINPP1 (multiple inositol-polyphosphate phosphatase 1)
- WNT3 (Wnt family member 3)
- REG1B (regenerating family member 1 beta)
